Dapagliflozin ((2S)-1,2-propanediol, hydrate)_RKO
Homo sapiens, Harmonizome dataset Tahoe Therapeutics Tahoe 100M Perturbation Atlas

Dapagliflozin ((2S)-1,2-propanediol, hydrate) perturbation in RKO cell line (Tahoe Therapeutics)

Set type: drug perturbation
Association: gene-drug perturbation associations by differential expression of gene following drug perturbation
Measurement: gene expression by RNA-seq

Increased expression (100):
HSP90AB1, ITGB1, RBPJ, RPL3, EEF2, UBR5, HIVEP2, FLNB, KDM6A, MCL1, TRIO, ZNF292, HMGA1, UBA6, NAV2, PCBP2, KDM3A, PGK1, FNDC3B, NUP58, GBE1, RPS18, NDRG1, ENO1, ZFAND3,
MMAB, PBX3, TPD52, PKM, FMNL2, LAMB3, USP3, PTK2, ADAM9, KMT2C, NPM1, WAC, ECPAS, NAMPT, ATP13A3, FHIT, PABPC1, RAD51B, UAP1, IGF2BP2, LPP, PPP2R2A, MACF1, WDR43, CORO1C,
XPO1, BBX, MYH9, SRRM2, EIF3E, PARD3, MAP4K5, APP, KMT2E, DYRK1A, UBC, PSMD2, EEF1A1, HSPA9, TPM3, ERO1A, PICALM, PSME4, RBM39, AGAP1, HIF1A, BIRC6, HELZ, ADAM17, SCD,
P4HA1, RAD23B, PPP1R15A, HSP90AA1, TSC22D2, USP9X, ENO2, NBAS, DHX15, PRRC2C, NCKAP1, FAM120A, TP53BP2, YWHAZ, YEATS2, CUL3, SBF2, HNRNPA2B1, TBL1XR1, PDIA6, CTNNA1, YWHAE, TTR, HNRNPM, RBM33

Decreased expression (100):
SEMA3A, ABL2, DLC1, NABP1, ZNF438, ACTG1, EIF4G3, SMURF2, NAV3, RPLP1, ASAP1, ANKRD17, EGR1, RPL35A, HMGA2, SP100, TXNRD1, HSPA5, TMSB10, INTS6, AGO2, MYL12A, ARHGAP22, IFI16, AHI1,
SGMS2, PCNX4, RBBP6, TASOR2, RPL35, RBM25, EFNB2, ERC1, C2CD2, RPS19, IARS1, RPS6, RPL30, WNT2B, EIF5B, EIF1, LOC112694756, HDAC9, SPIDR, EXT1, ZBTB38, SIPA1L1, MTHFD2L, RPL37A, GAPDH,
RPL26, TBCA, PLSCR1, FRMD6, KLF10, SPRY4, PITPNC1, ABL1, ITPR2, LOC102724023, RPL8, RPLP2, RIGI, ATF6, LRRC69, RAB7A, ATP1B3, GPHN, TMEM41B, SLC20A2, TFPI, SAMD4A, VEPH1, ASCC3, RPS5,
CD44, ZSWIM6, BPTF, ZNF407, RPL28, ARL6IP1, KANK1, N4BP2L2, AHCYL2, ZNF432, SPRED2, MCTP1, MSANTD3, NUP214, HM13, NLK, ESF1, AGPAT3, STAT1, RPL34, HS2ST1, NSRP1, EGFR, S100A2, MX2
